Gene list: BRD-K17315445
Species: Homo sapiens
Database: Harmonizome dataset LINCS L1000 CMAP Chemical Perturbation Consensus Signatures
Set type: small molecule perturbation
Association: gene-small molecule associations by differential expression of gene following small molecule perturbation
Measurement: gene expression by L1000 assay

Increased expression (212):
FAM111A, H2BC21, UBE2C, PTK7, PCDH9, UBN1, PIMREG, MCF2, CD2BP2, CCNF, LMTK1, CERK, HOXD9, TMEM127, PLEKHG3, RFPL1S, TMSB10, DOHH, SI, OAZ2, TRAIP, NPPB, SPINT3, DEFB126, E2F1,
KLF10, KIFC1, ACACB, S1PR4, DUSP7, GTSE1, AKAP7, USP53, ENTREP2, UNG, ZNF768, SLC25A44, RTCB, SPAG11B, NOP56, GTF2E1, AURKB, TACC3, PRM2, PIP4K2C, CCNJL, NBL1, SNRNP35, CRISP1, USP1,
ZMPSTE24, ADIRF, NFYC, MOBP, SRSF5, PTPRR, HCK, TNFSF13B, SNAPC2, RECQL4, TWIST1, C1orf216, DNAJB12, MNS1, CDIPT, YY1AP1, PSME2, XRCC6, NEFH, SYT1, CELA3B, YTHDF1, APOL2, RETREG3, QTRT2,
VPS35, UBE2Z, TOP3A, RBM22, NCK2, MMP2, MEPE, DENND2A, PPT1, CBX3, RAB11FIP5, GIPR, MCM3, HNRNPUL1, NCKIPSD, CYP4F2, MUL1, NR1I2, MT1M, EFCAB14, TRAM2, CRYBB2P1, TMED2, IFNW1, SFXN3,
DPT, BRS3, AAR2, PLA2G1B, SLC2A8, BLVRA, PGRMC2, H1-3, GSDMD, ITPKA, CEP55, GRM3, PTH1R, IER2, RRM2, VGF, LRRC19, CDK5RAP1, FXYD7, MC3R, KIR2DS4, CLSPN, PANK2, NTRK3, CELA2A,
CPA4, PINK1, OGN, WDR82, PSMC3IP, TUBB4A, ZDHHC7, AQP2, NFATC2IP, GIT1, EXOSC9, CPTP, RGS7, GCG, BST2, GRM7, ORC5, MROH7, ZSCAN16, MYBL1, ZSCAN2, ZNF672, CLSTN1, SP110, OR3A3,
OR11A1, ZCCHC24, STARD3, DSTYK, PHF20, DPYSL4, PHLDB1, RASL11B, PPY, MPRIP, GAL3ST4, SOX18, MOG, TUBA4A, RBL1, TENT4A, FBLN1, H2AZ1, AP3M2, CIB2, ZW10, MAPKBP1, MAP6D1, WFS1, LEMD3,
HHLA2, CNP, H1-0, BEGAIN, DDRGK1, PAIP2B, C6orf47, CTSF, SPOCK3, OPRD1, CACNA2D3, AAGAB, IRF2, FOXM1, TNFRSF1A, DEPDC1B, NCDN, LAMB1, H4C1, CPA1, FOXJ2, PNLIPRP2, ASTE1, DENND5B, TTI1,
TYW2, BCORL1, ZNF764, SEMA4C, MCM5, ABHD4, NDC80, CHAF1A, GEMIN4, PDIA3, ENGASE, EGLN2

Decreased expression (200):
OSBPL3, TNIK, PEX7, SNTB1, BEX4, CSF1, CLIP1, RAB27A, CYBA, MALT1, DUOX1, RHOH, NNT, NPC1, CSTB, EDEM3, ATP7A, BCL6, LPXN, ARHGEF28, UGT2B28, RFTN1, ALOX5AP, IKBKE, UBAC1,
SLC27A6, PTER, FRY, TP53BP2, RSU1, VPS26C, CTAGE9, TBC1D8B, ICAM1, HOXB2, IFNGR1, SLC39A6, MLLT10, NMD3, PIGP, NAA35, HLA-DRA, USP34, CYBB, UBA6, TNFSF15, NRCAM, NDUFA7, CSTA, KLF9,
DNAJC10, TRIM13, LMAN1, IGFBP3, JAKMIP2, FNDC3B, RCBTB2, LAPTM5, HAND1, HIPK3, ABCB6, ZNF274, AHR, FMO3, CISH, TPD52L1, RRAGB, OGT, PCSK2, RAB3GAP2, ARHGEF5, TMEM135, DUSP10, RIDA, SEL1L3,
DENND4A, RARB, SPART, GH1, METAP2, PPP2CB, NAA11, WRN, KYAT1, PIK3CA, IPO5, POT1, SLC1A1, RPS10, MYL4, ENTREP1, MAP3K2, HHEX, DNMT1, CD53, ENOSF1, HEBP2, RNASE6, COXFA4L2, KLHL12,
METTL25B, ITGA2, ITPR2, PDE8B, HIKESHI, ZNF195, CD74, PRKAG2, SLC4A4, SCP2, POSTN, GK3, MILR1, RGS1, MREG, N4BP3, CD86, GPSM3, GTPBP4, DCTN6, NISCH, CHRNA9, RPL27A, SHANK2, PRNP,
KCTD20, SLC2A9, SNORA21, NTS, TMEM126B, MSRB2, GOLIM4, ST8SIA4, ACYP2, CD33, TM6SF1, UGGT2, UBE2A, AKR1B10, RHCG, RAB38, CP, SOCS1, GABPA, TMEM231, PEX6, ICAM4, ABCA1, RPRD1A, HOXB3,
PIBF1, HDAC6, CCL24, CALCRL, SPRR1B, AGTR1, PAFAH1B2, C5, SUPT20H, LDAF1, CD69, PLPP3, SAMSN1, EEA1, TMEM120B, PRMT3, KIT, UST, CRYAB, ABCC4, RPL34, BMP2, RPL10A, CXCL10, PYGL,
BCL2, UXT, CCDC28B, HACD3, FCAR, IRF6, RPL8, ALDH1A1, NR4A2, AMPD3, NRIP1, ICAM3, FCGBP, ARHGEF6, RFXANK, EIPR1, TRAF3, SLPI, PSMG1, TOMM20, MCOLN3, HTATIP2, ERAP1, SLC2A10, ARMCX2
